Gene set: BRD-A49680073_-666_A375_6.0_h_10.0_um
Species: Homo sapiens
Database: Harmonizome dataset LINCS L1000 CMAP Signatures of Differentially Expressed Genes for Small Molecules
Set type: small molecule perturbation
Association: gene-small molecule associations by differential expression of gene following small molecule perturbation
Measurement: gene expression by L1000 assay

Increased expression (116):
1060P11.3 ARHGEF2 ASNS ASS1 ATF3 ATF4 BAG3 BTG1 CCN1 CCNB1IP1 CCNL1 CD55 CDK7 CDKN1A CEBPB CHI3L1 CHI3L2 CHIC2 CHORDC1 CITED2 CMAHP CXCL8 DDIT3 DDIT4 DNAJB1
DNAJB2 DNAJB9 DUSP1 DUSP5 EGR1 EGR2 EGR3 EMP1 EPRS1 ETS1 FHL2 FOS FOSB FOXO3 GAB2 GABPB1 GADD45A GADD45B GARS1 GEM H1-0 H1-2 H2AC6 H2BC10 H2BC12
H2BC12L H2BC4 H2BC5 H2BC6 H2BC7 H2BC8 H2BC9 H4C8 HERPUD1 HMGCS1 HMOX1 HOMER3 HSPA6 HSPH1 IER2 IER5 IFRD1 IGF2BP2 JMJD1C JMJD6 JUN JUNB KDM3A KLF2 KLF4
KLF6 LARP6 MAFF MCL1 MYC NEFM NFIL3 NFKBIA NR4A1 NRBF2 NUPR1 OSER1 PMAIP1 PPP1R15A RAB32 RELB RHOB RLF RNMT RSRC2 RUBCNL SLC2A3 SLC3A2 SNX11 SOX9
SPAG9 SQSTM1 SRSF7 SUCO TAF1D TARS1 TFE3 TNFAIP3 TRIB3 TUFT1 TXNRD1 XBP1 YARS1 ZFP36 ZNF274 ZNF473

Decreased expression (66):
ALDOB, AMIGO2, ANXA4, ASPH, B3GNT1, BASP1, BLCAP, CALU, CAV1, CAV2, CCL8, CCND1, CD24, CIRBP, COL4A1, COX11, CPS1, DCT, DES, DPYSL3, DUOX2, DUSP4, EFEMP1, ERBB3, FABP4,
FABP5, FBLN1, FGFR3, FHL1, FUBP1, GJA1, GNG11, HMGA2, HOXA10, IGF2BP3, IRS1, KHDC4, LOXL2, LUM, MAGEA3, NMU, NTS, OLFM4, PARP1, PCK1, PDGFD, PEG10, PFN2, PODXL, PPP1R3C,
PRAME, PRSS23, RAB31, REG1A, REG1B, REG3A, RGS5, RHOBTB3, SCNN1A, SDC2, SYNM, TM9SF2, TNS3, TRAM1, TYRP1, WWTR1
